Organism: Homo sapiens
Source: CM4AI KOLF21J CRISPRi Gene Perturbation Atlas, Harmonizome

Up-regulated genes (251):
ABCA4 ABCA9 ABHD15 ADAM2 ADAM7 ADAMTS13 ADCY4 ALAD ALDOB AMDHD1 ANKRD30A ANKRD44 ARL5B ARX ATP5MG B4GALT7 BARHL1 BCO1 BTG4 BTNL8 C1orf53 C1QL3 C5AR1 C9orf152 CA1
CCDC174 CCNI2 CEP350 CERKL CFAP107 CFAP184 CIMIP2B CLCF1 CLEC17A CNR2 COX6A2 CPO CPZ CRTAM CSPP1 CSTL1 CTSS CTXN2 CYP2C8 CYP3A43 DDC DEFB124 DEUP1 DIO1 DLL4
DNAJC15 DOK7 DRC1 DRD5 DUOXA1 DUSP13B DUSP3 EBLN1 ENTPD6 ERRFI1 F2RL2 FADS1 FAM131C FAM151A FAM181B FAM187B FAM240A FAM246C FBXO3 FCRLB FER1L6 FGF4 FGL1 FKBP1C FMR1NB
FOXI3 FOXP3 FSTL3 G6PC3 GABRA6 GATAD2A GCA GCNT3 GGTA1 GLT1D1 GNG5 GOLGA8H GPR21 GPR22 GPR62 GRAP2 HAO2 HAPLN2 HEPN1 HILPDA HLA-DQB2 HMOX2 HSPB7 IFITM10 IGIP
IL11 IL12A IL1R2 IL2RB IL2RG IL32 IQCJ KCNA6 KCNF1 KCNIP3 KCNMB1 KRTAP13-4 KY LHX8 LRIT3 LTB MAB21L2 MAGEC2 MAN2C1 MAPK4 MAPK6 MARCKSL1 MB MCHR1 MFAP2
MIA MIXL1 MOG MPV17L MS4A13 MSN MTARC1 MVK MYDGF MYOCOS NAT14 NBDY NFIL3 NPAP1 NPC1L1 NPFFR1 NR4A3 NRROS NTN5 NUP42 NUPR1 NYX ODAPH OIT3 OPRL1
OR56A4 OR9H1 ORM1 OSR2 P4HA2 PADI4 PCDHB13 PDZD9 PDZRN4 PFDN2 PGAM2 PHOX2A PIERCE2 PLA2G10 PLCD4 PLET1 PLGLB1 POLD2 POLR2B POLR3E POLR3G PTGER1 PTK7 PYDC2 QTGAL
RAG1 RASGRF1 RAX RGMA RGPD8 RGS8 RSL1D1 RSPH10B2 RTL9 S100G S100Z SAT2 SCN10A SCNN1B SENP7 SERPINA11 SFTPB SHC4 SIM1 SLC15A5 SLC35D3 SLC45A1 SLC5A9 SLC7A9 SMIM45
SNAI2 SNX5 SOSTDC1 SP100 SP140L SPATA32 SPEM1 SPMIP9 SPNS3 STRIT1 SULT1A4 TAFA5 TAS2R46 TBC1D26 TBPL2 TBXA2R TEKTIP1 TEX13C TGDS TGOLN2 TMEM217 TMEM229B TMEM233 TMEM272 TMEM275
TMPRSS7 TPPP TRIM73 TUBA8 TWIST1 UBE2F UBE2G2 UGT2B15 UNC93A UPB1 VCX3B VXN WDR4 WFS1 YIPF7 YOD1 ZAR1L ZC3H11D ZIC2 ZIC4 ZMYND10 ZNF165 ZNF239 ZNF358 ZNF580
ZNF98

Silenced gene: ARGFX
